Set: BAY1125976_NCI-H2122
Species: Homo sapiens
Database: Harmonizome dataset Tahoe Therapeutics Tahoe 100M Perturbation Atlas
Description: BAY1125976 perturbation in NCI-H2122 cell line (Tahoe Therapeutics)
Set type: drug perturbation
Association: gene-drug perturbation associations by differential expression of gene following drug perturbation
Measurement: gene expression by RNA-seq

Increased expression (100):
SAMD4A ITGA2 LMO7 EGFR STC1 AKAP12 PPP1R15A HOOK2 HIVEP2 PLEC ST3GAL1 CD55 SMAD3 CXCL8 SOD2 SEMA3C TBC1D8 ELL2 PLAUR EXT1 KYNU HOMER1 MYO1E IGF1R KCNH8
DOCK4 HSP90AA1 MMP1 ATP11A ANXA1 LIMCH1 FAM107B SVIL STEAP4 CNKSR3 FMN1 ITGB1 MAP4K4 SPTBN1 INTS6 MYH9 BNIP3L THSD4 KIF13B ARIH1 ANO6 FAM110C NR4A3 NAMPT TJP1
NR3C1 STK17A HECTD1 STK10 ABTB3 TOP1 EGR1 KCNMA1 NABP1 ERN1 RASA2 PHLDB2 CRIM1 NIBAN2 MACF1 LAMA4 RABGEF1 MAST4 HSP90B1 TM4SF1 TBC1D15 DUSP16 FNDC3B KMT2E YTHDC1
SPAG9 EPB41L5 SPSB1 CYTH1 ITPRID2 OSBPL8 NUFIP2 SNX9 PHF3 HNRNPA2B1 FOSL2 ERO1A NPTN DUSP5 MAML3 SLTM PHLDA1 FRY RDH13 RDH10 DUSP6 FOSB ROBO2 NSMCE2 RAB31

Decreased expression (100):
IGFBP3, GAPDH, FN1, TMSB10, DSCAM, FTL, NPEPPS, CEACAM5, HLA-B, BMPR2, FTH1, MDM2, ATOSA, VIM, SOX4, KMT2C, MAGI2, TXNRD1, ITCH, ATP2C2, AKAP9, B2M, SLC24A3, RPL19, TXNIP,
ZMYM2, PTMA, ZNF638, EPS8, NLGN1, AFF4, IMMP2L, KIAA1217, RNF213, RPS19, MRPS6, TMTC2, FBXL20, WASF2, HIVEP3, RFX7, CHD9, FOXP1, UBE2H, CERS6, CNOT2, DLG1, SBF2, RAD51B, NT5C2,
ITGA3, PARD3, SREBF2, H3-3B, ANKRD17, MARCHF7, MYOF, FOXO3, DENND1A, LPP, ASPH, DOCK9, RB1CC1, NCOR1, GPC6, ANKRD12, RSAD2, EPSTI1, SSH2, CTNND1, STAT1, CARMIL1, RBPJ, TAX1BP1, ANXA2,
TIMP3, RBCK1, SETD5, GNB1, RBM47, GATAD2B, SENP6, ELF2, PTPRM, BPTF, ESYT2, BAZ2B, CBFA2T2, B4GALT5, USP53, SRPK2, PLS3, TNPO1, CSTB, P4HA1, ACTN1, SMCHD1, ASH1L, TANC2, MKLN1
